# Flavoxate

Organism: Homo sapiens
Source: Enrichr library LINCS L1000 Chem Pert Consensus Sigs
Set type: genes differentially expressed after treatment with a drug or compound
Resource: https://maayanlab.cloud/sigcom-lincs/#/Download

Up-regulated or higher (247):
ACLY, ACTA2, ADA2, AEBP1, AK4, ALDH1A2, ALDH3A1, AMD1, APOA2, AQP1, ARHGDIB, ARPP19, ASCL1, ATF3, ATP5F1C, B3GNT2, BCCIP, BCL2A1, BMP4, BZW2, CAPN3, CAPRIN1, CCL4, CCNA2, CCNF,
CD14, CD177, CD1A, CD59, CD82, CD83, CDC20, CDC42, CDH1, CDK6, CEACAM6, CFAP298, CHCHD2, CHD7, CHEK1, CLDN10, CLDN8, CLGN, CLU, COCH, COG7, COL1A2, CPA3, CPM, CRIP1,
CSGALNACT1, CSTB, CTSZ, CXCL3, CXCL5, CYCS, DCT, DCUN1D4, DEFB1, DEPP1, DHRS9, DLL3, DNTT, DRC9, E2F2, EAPP, EDNRB, EFHD1, EHF, EIF4A3, EIF5A, ELAVL1, ELOVL5, ENO1, EPCAM,
ERG, ESRP1, EYA2, FABP5, FABP7, FAM107A, FCGBP, FGFR3, FOSB, FOXC1, FSCN1, G3BP1, GJA1, GNAI1, GPATCH8, GPM6B, GPX2, GSTA4, HEY1, HLA-DQA1, HLTF, HMGB3, HNMT, HNRNPF, HOXB7,
HPGD, HSD17B8, HSP90AA1, HSPA2, IARS2, ICA1, ID3, ID4, IDH2, IL2RG, IQGAP2, IVNS1ABP, JAG1, JPT1, KDM5D, KHDRBS3, KIF1B, KLF10, KLF6, KRT19, KRT5, LAMA3, LAPTM4B, LAPTM5, LARP1,
LASP1, LCP2, LEF1, LTBP1, LTF, MAL, MAMLD1, MAP7, MCM10, MECOM, MEIS1, MEIS2, MLANA, MMP11, MMP12, MRPS16, MYB, MYH10, MYO5C, NAMPT, NEBL, NFKBIE, NID2, NOTCH1, NPR3,
NPY, NR2F1, NRP2, NUSAP1, OXA1L, PAICS, PDE4B, PFKFB3, PFKL, PFN2, PGK1, PIP, PIR, PLP1, PLSCR1, PMEL, PMP2, PMP22, PNRC1, PPID, PRDX1, PRKCH, PROM1, PSMB3, PSMD10,
PSRC1, PTBP3, PTP4A1, RAC2, RBBP4, RDX, REEP5, RFC2, RGS1, RHOB, RHOBTB3, RHOH, RNF144A, RNF167, RSL1D1, S100A2, S100A7, S100B, SELE, SELL, SEMA4D, SFRP4, SIRT3, SLC25A14, SLC27A2,
SLC2A3, SLC39A6, SLC7A7, SLPI, SOSTDC1, SOX10, SPATS2L, SPON1, SPP1, SPRY1, SPTSSA, SRC, STAC, STYXL1, SUMO3, TACSTD2, TBX2, TF, TFDP2, TM4SF1, TMEM14A, TMEM47, TNFAIP2, TNFSF10, TNS3,
TOX, TPM4, TPX2, TRA2A, TRIB2, TSC22D1, TUBB2A, TUBB3, TYMS, TYR, TYRP1, UBE2C, UBE2G2, UMOD, VPREB1, YWHAH, YWHAZ, ZBTB10, ZNF134, ZNF264, ZNF586, ZSCAN18

Down-regulated or lower (246):
GTF3A, MANSC1, MSLN, RELB, NME3, TNNC1, AMDHD2, HSPB3, DDX47, PLEKHM1, TNNI2, DAXX, SYT1, TBC1D9, KRT7, CES2, GALNT6, FHL1, GSTT1, SOCS1, MRPS2, CHI3L1, TRPM4, QSOX1, FABP4,
LPIN2, GOLGA8A, DEGS1, PAK1, SLC6A8, PTP4A3, MTMR11, BASP1, KRT18, HSPB7, RUFY3, POLR2I, MYL2, TENT4A, PGRMC2, CKM, MEST, TMED3, CES1, TIMP1, SCGB2A2, ORC1, CLIC3, SLC35D1, GNA14,
MYL1, ROGDI, FAM13B, EXT1, SERPINB7, XYLT1, NELL2, ZNF83, TNFRSF21, CNPY3, TIMM9, RAB29, NVL, FBN2, CD55, BEX3, FOXJ3, SEC62, IRS1, TFF1, ARG2, OFD1, CDC34, PENK, ZNF12,
FIS1, PIGB, NLGN4X, ATP6V1D, SLC30A1, TFAP2A, ZYX, GPNMB, MTCL1, RGS13, RETREG1, MORC2, ARNT2, NNMT, FCHO1, WDR13, SLIT2, SGK1, PRSS8, FILIP1L, HSPB8, SLC24A3, EPHA2, TPM2, NIT1,
ADIRF, VDR, ERBB3, PMM2, RTN2, CCL5, BLNK, PCLO, FBXL5, RRAS2, WDR45, CEMIP, DUSP14, PLIN2, CARD10, CDIPT, SLN, MAP3K7CL, LMO3, AREG, SEL1L3, PDLIM5, TGFBR2, STK10, CEBPA,
TNNC2, AMIGO2, MXRA7, CXCL14, MAP4K1, PLCB1, TPSAB1, SAMD4A, PAPSS2, CYFIP2, STK39, TRIB3, CDS1, NMU, TEX10, SYCP2, SFTPB, CDH13, FKBP4, LYZ, KRT14, ZHX2, ADGRG2, ACSL1, TFF3,
MAPKAPK2, HOXC6, P3H2, DES, TPSB2, CCDC91, BAD, PDZD2, LPCAT1, S100A8, MICU2, RAP1GAP2, TAP1, EPS8, MGLL, CIAO3, ADCY9, ARHGAP29, SLC31A2, KRT8, GDF15, LPCAT4, KRT17, ELAC2, IRF8,
CSRP3, NPTX2, KLHL41, FLRT3, RABEP2, RRAGC, TGFA, ELOVL4, STK25, SEZ6L2, GUSB, MYO6, COPS5, ERGIC2, SLCO3A1, SMPX, CAMK2N1, IGF1, SCGB1D2, PROCR, GNAS, TNFRSF25, CD36, ANAPC2, MYBL1,
ASS1, ENPEP, SLC38A1, ACTA1, TRIM22, CASP3, DNAJA3, PLAAT3, FUT1, RTN1, HOXC10, GTPBP8, POLR3C, OXTR, LGALS4, NBEAL2, ITIH5, TNNT1, SOCS2, SPON2, HBB, DCLK1, PCSK6, PYROXD1, PRKCZ,
IL32, RPS6KA2, SPG7, DGKZ, DRAM1, DNAJC12, TRAPPC3, DPP4, PIK3CA, SDC2, TMEM243, MFAP5, CACNA2D2, PHACTR2, MRPS35, LY6E, ADI1, C2CD2, TRHDE, ACTC1, CXCL9
